Organism: Rattus norvegicus
Source: Enrichr library Disease Perturbations from GEO
Set type: genes differentially expressed in disease samples or models against controls
Resource: http://www.ncbi.nlm.nih.gov/geo/

Up-regulated or higher (311):
A1cf, Abcb1b, Abcb4, Ablim3, Acap2, Acot12, Acox3, Acp3, Acvr1, Adh4, Akap1, Akirin2, Aldh1a1, Alg10, Amacr, Amd1, Ankh, Apoa5, Arg1, Arhgap21, Atg13, Atp6v1c1, Axin2, B4galnt1, Baiap2l1,
Baz1a, Bhlhe40, Bnip3, Bri3, C1qc, C4a, Cacng8, Ccdc6, Ccl6, Cd63, Cebpa, Cebpb, Chmp1b, Chpf2, Cipc, Cks2, Cnppd1, Coa5, Cobll1, Coq10b, Cpt1a, Cpt2, Cst3, Ctdp1, Ctss,
Cxcl14, Cxcl9, Cyp17a1, Cyp2j4, Cyp3a18, Cyp3a2, Dbp, Dnajc21, Dusp1, Dusp5, Dusp9, Ech1, Edem1, Ehd3, Eif2b1, Eif3j, Eif4ebp3, Ell2, Enpp2, Epha2, Erbb3, Ercc1, Erf, Ets2, Evpl,
Fbxo21, Fgfr3, Fkbp5, Fmo1, Fmo3, Foxa3, Frk, Fzd7, G0s2, Gabarapl1, Galnt7, Galr3, Gata6, Gch1, Gck, Glul, Gmppa, Gmppb, Gna12, Gne, Gnl3, Golph3, Got1, Gpi, Gpr146,
Grid1, Grk6, Gsr, Gsta3, Gstm7, Gstt2, Gtf2a2, H6pd, Hacl1, Hamp, Hells, Herpud1, Hes1, Hmgcr, Hnf4a, Hsd11b1, Hsd17b2, Hspa8, Hspb8, Hsph1, Id1, Id2, Id3, Ier3, Ifrd1,
Igfbp2, Igg-2a, Il10ra, Il13ra1, Il1r1, Il6r, Il6st, Inmt, Ireb2, Jade1, Junb, Kcnk5, Kctd6, Kdm6b, Klf10, Klf13, Klf15, Klf9, Klhl21, Kng2, Lbp, Lcn2, Lgals8, Lig3, Lman1,
Angptl8, Adcy9, LOC100912222, LOC257642, LOC366772, LOC679931, LOC683399, LOC686380, Ss18l2, C8h11orf52, Lratd2, Lrg1, Lrp11, Lrrc56, Ltbr, Mafb, Map1lc3b, Map3k1, Mat1a, Mcl1, Mdm2, Mertk, Met, Mfsd2a, Mfsd6,
Mid1ip1, Mknk2, Mpeg1, Mphosph8, Mtfp1, Mtss1, Mug1, Myo18a, Myo1b, Nampt, Nedd4l, Nlrp6, Nob1, Nploc4, Nr0b2, Nr1d1, Nr1d2, Nr1i2, Nr1i3, Nrbf2, Nudt21, Onecut1, Orm1, Oxr1, Nupr1,
Pak2, Pawr, Pbld1, Pcolce, Pcp4l1, Pcsk6, Pdp2, Pdx1, Pet100, Pf4, Pfkfb1, Phospho2, Phtf2, Pigu, Pim3, Pkdcc, Pla2g12a, Plpp1, Plpp2, Pnma1, Pnpla2, Pnrc2, Poll, Polr1g, Por,
Ppan, Ppp1r15b, Ppp1r3b, Ppp1r3c, Ppp5c, Prdx6, Prkcz, Prxl2c, Psd, Pskh1, Ptpn21, Rasd1, Rbck1, Rbl2, Rbm33, Rbp2, Rchy1, Retreg1, Prmt2ip, Spindoc, Hapstr1, Khdc4, Rhbdd2, Ripk4, Rras2,
RT1-Da, Runx3, Rxra, Ryk, Sap30, Sardh, Sdc4, Sds, Senp2, Sephs1, Serpina7, Sertad1, Sgk1, Slc22a23, Slc30a1, Slc31a1, Slc38a2, Slc39a4, Slc6a5, SLCO1A2, Smad4, Smad7, Smim14, Socs2, SPINK3,
Stat3, Sult2a6, Syn3, Taok1, Tbc1d14, Tent4a, Terf2ip, Tgfbr2, Thrsp, Tle1, Tmem176a, Tmem176b, Tmem50b, Tnfrsf9, Tob1, Trib3, Trim8, Tsc22d3, Twist2, Ubr3, Ucn2, Ugt1a7c, Usf2, Usp2, Utp3,
Vasn, Wasl, Wdr45, Xbp1, Zfand3, Zfp189, Zfp354a, Zfp574, Zfp593, Zfp598, Zfp703

Down-regulated or lower (289):
Aadac Abhd17c Acadl Acat2 Acly Acsl3 Acta2 Actg1 Adck5 Afp Als2cl Amy2a3 Angptl4 Ankrd10 Anp32a Aqp8 Arl15 Arv1 Asf1b Atosa Atp1b1 Atp2b2 Atp6v0e2 Bmal1 Brcc3
Ca3 Ca8 Cars2 Ccdc66 Ccn2 Ccnb1 Ccnb2 Cd164 Cdca3 Cdh1 Cdh17 Cdk1 Cdkn3 Cela1 Cherp Chka Cish Cited2 Clpx Cmip Cmtm6 Cnbp Cntn3 Col1a2 Commd2
Comt Coq5 Coq8a Cox20 Csrp1 Cxcl13 Cyp11a1 Cyp2c12 Cyp2c22 Cyp4a1 Cyp51 Cyp7b1 Dao Dapk1 Dbi Dcaf7 Ddx1 Dixdc1 Dmxl2 Dnase2b Dusp19 Efhd1 Efna1 Egr1 Ehbp1
Eif4ebp2 Ermard Fabp5 Fads1 Fads2 Fahd1 Fasn Fat1 Fdps Fem1c Fggy Filip1l Foxa1 Foxa2 G6pc1 G6pc3 Gatm Gcc2 Gclc Gga2 Ggh Glce Gldc Gnl3l Gucy1b2
Gypc H1f0 Hdac2 Herc2 Herc3 Hes6 Hhex Hmgn3 Hmgn5b Hnrnpa0 Hnrnpa2b1 Hnrnpd Hnrnpr Hook1 Hps3 Hsd17b7 Hypk Id4 Ids Ifi27 Ifitm3 Igfals Igfbp1 Igfbp4 Il1rl2
Inhba Insig1 Insig2 Irf2bp2 Itgae Kap Kcnk13 Klf4 Lix1l Abcc9 LOC100361467 Dhx29 LOC100362449 LOC100363662 LOC100912446 Depp1 LOC501038 Rhou Rpl37a-ps12 Lox Lpcat3 Lpl Lrrc8d Lsm4 Lum
Lypla1 Mapkapk2 Meox2 Ifgga2l1 Mgp Mims2 Mlc1 Mmd2 Mrpl27 Mrpl49 Mrps14 Mt1a Mt2 Mtmr7 Mto1 Myc Ndufb5 Nfil3 Nhp2 Nid1 Nim1k Nme1 Nop58 Notch2 Nr1h3
Nt5e Oaz2 Obp3 Ola1 Olfml3 Olr1271 Or1n1b Olr59 Osgin1 Papss1 Parg Pck1 Pctp Pgpep1 Pgrmc2 Phlda3 Pla2g4a Plagl2 Plcb1 Plin2 Plp2 Plxna2 Pnisr Pnrc1 Ppp1r14a
Ppp6r3 Prim1 Prkce FAM213A Ptms Ptprd Ptprf Ptprg Qprt R3hdm2 Rab38 Ran Rars1 Rbm39 Rfc4 C5h1orf210 RGD1562378 Serpinb9b Akr1c3l1 Rpa3 Rprm Rps25 Rreb1 Rrm2 Rsrp1
Rundc3b Samd11 Samm50 Sc5d Scd Sec23a Sec23b Septin6 Serpinb9 Serpine2 Sh3d19 Sik3 Sirt5 Slc12a2 Slc13a4 Slc16a1 Slc17a3 Slc25a23 Slc28a2 Slc29a1 Slc34a2 Slc41a2 Slc45a3 Slc6a6 Slirp
Snf8 Sptlc1 Srebf1 Srsf1 Srsf3 Ssrp1 Sstr4 Ssx2ip Stk4 Stmn1 Stx4 Stxbp6 Tab2 Tbl1x Tcf7l2 Tmem168 Tmem33 Tmem37 Tmt1b Tnfsf13 Tppp Tra2b Tsc22d1 Tspyl4 Tubb2a
Ubc Ufl1 Uspl1 Vgll4 Vim Vom1r90 Xiap Xrn2 Zbtb43 Zfp36l1 Zfp386 Zfr ZH16 Zmynd11

Gene list: Idiosyncratic drug effect C0277580 rat GSE2825 sample 304
Study: GSE2825
